Set: Budesonide_NCI-H23
Species: Homo sapiens
Database: Harmonizome dataset Tahoe Therapeutics Tahoe 100M Perturbation Atlas
Description: Budesonide perturbation in NCI-H23 cell line (Tahoe Therapeutics)
Set type: drug perturbation
Association: gene-drug perturbation associations by differential expression of gene following drug perturbation
Measurement: gene expression by RNA-seq

Increased expression (100):
AKAP12, RAD51B, PDE4D, GAPDH, TANC2, PTPRN2, EGR1, THSD4, PER1, ELL2, POTEF, SRRM2, PRRC2A, H1-0, SHANK2, PDE10A, EXOC4, TLN1, GRAMD1B, FLNA, KMT2D, SIPA1L1, ZMYND8, NR4A1, AGAP1,
GFPT1, EEF1A1, PDIA4, NCOR2, KDM4B, CABIN1, RPS20, EEF2, POLR2A, EIF4B, TRIO, PTPRF, DDX39B, SEPTIN2, KIAA1328, PABPC1, SNRNP200, ATXN2L, INTS1, BABAM2, CTIF, PPDPF, FOXM1, SMYD3, ACTG1,
INTS3, PFKFB3, ATP11A, ASPH, TTC3, AKAP9, PLEC, HSPA8, GARS1, PRRC2B, FOSL2, AGRN, ADAR, ESYT2, HUWE1, BLTP2, PTBP1, SND1, RPS3, ATXN1, RPS12, PFKFB4, P4HB, HM13, UBR4,
TRAPPC9, TMSB10, FKBP5, DIDO1, FAM13A, RPS17, ARID1A, PGK1, YBX1, AGFG1, KIF1A, ZBTB25, PMM2, SEC16A, AHNAK, KCNMA1, HYOU1, RNF216, EP400, CCDC91, MKI67, COL4A5, EIF2AK1, HES7, CAMKMT

Decreased expression (100):
- TFPI2 (tissue factor pathway inhibitor 2)
- HSP90AB1 (heat shock protein 90 alpha family class B member 1)
- KTN1 (kinectin 1)
- VIM (vimentin)
- KPNA4 (karyopherin subunit alpha 4)
- PTMA (prothymosin alpha)
- TM4SF1 (transmembrane 4 L six family member 1)
- OSMR (oncostatin M receptor)
- EIF2AK2 (eukaryotic translation initiation factor 2 alpha kinase 2)
- SLC4A7 (solute carrier family 4 member 7)
- HERC4 (HECT and RLD domain containing E3 ubiquitin protein ligase 4)
- SCD (stearoyl-CoA desaturase)
- HLA-B (major histocompatibility complex, class I, B)
- NIPBL (NIPBL cohesin loading factor)
- IFI6 (interferon alpha inducible protein 6)
- LRRFIP1 (LRR binding FLII interacting protein 1)
- CCT4 (chaperonin containing TCP1 subunit 4)
- VDAC1 (voltage dependent anion channel 1)
- MYL12B (myosin light chain 12B)
- HNRNPA2B1 (heterogeneous nuclear ribonucleoprotein A2/B1)
- ASH1L (ASH1 like histone lysine methyltransferase)
- STAT1 (signal transducer and activator of transcription 1)
- PHLDB2 (pleckstrin homology like domain family B member 2)
- DNAJA1 (DnaJ heat shock protein family (Hsp40) member A1)
- TXNRD1 (thioredoxin reductase 1)
- RPL35A (ribosomal protein L35a)
- YWHAE (tyrosine 3-monooxygenase/tryptophan 5-monooxygenase activation protein epsilon)
- HSPA5 (heat shock protein family A (Hsp70) member 5)
- RTN4 (reticulon 4)
- SLC2A3 (solute carrier family 2 member 3)
- ZCCHC7 (zinc finger CCHC-type containing 7)
- PARP14 (poly(ADP-ribose) polymerase family member 14)
- RICTOR (RPTOR independent companion of MTOR complex 2)
- ARL6IP1 (ARL6 interacting reticulophagy regulator 1)
- CCNL1 (cyclin L1)
- SPAG9 (sperm associated antigen 9)
- MYL12A (myosin light chain 12A)
- SMURF2 (SMAD specific E3 ubiquitin protein ligase 2)
- ITGB1 (integrin subunit beta 1)
- PTGES3 (prostaglandin E synthase 3)
- HSPD1 (heat shock protein family D (Hsp60) member 1)
- RPS21 (ribosomal protein S21)
- CALM2 (calmodulin 2)
- DNAJC5 (DnaJ heat shock protein family (Hsp40) member C5)
- NAP1L1 (nucleosome assembly protein 1 like 1)
- PPM1L (protein phosphatase, Mg2+/Mn2+ dependent 1L)
- ARL5B (ARF like GTPase 5B)
- ARPC2 (actin related protein 2/3 complex subunit 2)
- ERO1A (endoplasmic reticulum oxidoreductase 1 alpha)
- RPL38 (ribosomal protein L38)
- CBX3 (chromobox 3)
- RPLP0 (ribosomal protein lateral stalk subunit P0)
- AFTPH (aftiphilin)
- HNRNPK (heterogeneous nuclear ribonucleoprotein K)
- HSP90AA1 (heat shock protein 90 alpha family class A member 1)
- KRT18 (keratin 18)
- CDK17 (cyclin dependent kinase 17)
- FXR1 (FMR1 autosomal homolog 1)
- ITGA2 (integrin subunit alpha 2)
- RPS6 (ribosomal protein S6)
- TPI1 (triosephosphate isomerase 1)
- CAP1 (cyclase associated actin cytoskeleton regulatory protein 1)
- UBE2D3 (ubiquitin conjugating enzyme E2 D3)
- CAPZA1 (capping actin protein of muscle Z-line subunit alpha 1)
- RAB7A (RAB7A, member RAS oncogene family)
- ATP5F1B (ATP synthase F1 subunit beta)
- PNPT1 (polyribonucleotide nucleotidyltransferase 1)
- YWHAB (tyrosine 3-monooxygenase/tryptophan 5-monooxygenase activation protein beta)
- RSF1 (remodeling and spacing factor 1)
- GNB1 (G protein subunit beta 1)
- TPT1 (tumor protein, translationally-controlled 1)
- UBC (ubiquitin C)
- MCL1 (MCL1 apoptosis regulator, BCL2 family member)
- SBNO1 (strawberry notch homolog 1)
- SRPK1 (SRSF protein kinase 1)
- LRPPRC (leucine rich pentatricopeptide repeat containing)
- STC1 (stanniocalcin 1)
- MARCHF4 (membrane associated ring-CH-type finger 4)
- CAVIN1 (caveolae associated protein 1)
- AFF3 (ALF transcription elongation factor 3)
- GTPBP4 (GTP binding protein 4)
- NOP58 (NOP58 ribonucleoprotein)
- DIAPH3 (diaphanous related formin 3)
- ACTR2 (actin related protein 2)
- TPM4 (tropomyosin 4)
- RPS23 (ribosomal protein S23)
- TAOK1 (TAO kinase 1)
- PRRC2C (proline rich coiled-coil 2C)
- EML4 (EMAP like 4)
- RSL1D1 (ribosomal L1 domain containing 1)
- NF1 (neurofibromin 1)
- DKC1 (dyskerin pseudouridine synthase 1)
- TPM3 (tropomyosin 3)
- EXT1 (exostosin glycosyltransferase 1)
- IFIH1 (interferon induced with helicase C domain 1)
- LMAN1 (lectin, mannose binding 1)
- TBL1XR1 (TBL1X/Y related 1)
- NABP1 (nucleic acid binding protein 1)
- SERINC3 (serine incorporator 3)
- TAGLN2 (transgelin 2)
